PRRX1 SIRNA MCF7 HUMAN GSE79586 RNASEQ DOWN
Homo sapiens, ChEA3 benchmark signatures

Content: genes that go down after a single transcription factor is knocked out, knocked down or overexpressed (GEO study)

Genes (181):
RPS7, MTOR, RPL4, RPL39, GANAB, HMGN1, TACC1, ZKSCAN1, TPT1, GNPTAB, HUWE1, RPS3, SRPK2, ANKRD50, PTPRF, TAOK1, CHD3, VDAC1, TDG, NEBL, MCCC2, ENO1, RPS27A, SRRM2, RPL12,
FREM2, RPSA, PERP, NRAS, ACLY, PKM, TMED10, RPL7, SEC23A, RPS24, TMEM64, PRMT1, PFDN5, TXN, ACTR2, ABCA12, XPO7, TANC2, EIF4EBP2, RTN4, BSG, FLNA, PRMT6, PTPN1, RPS23,
EEF1A2, TPM4, NAA50, EEF2, SLC7A2, TRPM7, COPB1, RAB7A, RPS2, RPLP1, FKBP4, RPS8, RPL8, SLC39A6, AARD, SUMF2, APLP2, RPL7A, PABPC1, KRT18, PNPO, RPL27, RPL3, RPS6, YWHAZ,
ARPC1A, S100A11, CASP14, CBX5, RPS18, RPL22, TTC3, CTSB, RPL30, NCAPD2, EIF6, RPS17, LAPTM4A, PRKDC, NPNT, RPLP0, RPL18A, ADAM9, XPOT, EEF1A1, RPS11, LYPLA1, PMEPA1, RHOC, SACK1B,
MT-CO1, PABPC4, NRCAM, CPNE3, TARS1, LRBA, HIPK1, RPL15, RPL6, CLSTN2, RPL9P8, SERINC1, API5, PTMA, F11R, RPL26, RPS15A, AHNAK, ZC3H15, BZW1, SUCLG1, RPL29, RPS10, RACK1, RPS4X,
MTHFD2, BASP1, SEPTIN7, EIF4B, PEDS1, RPL13A, RPL17, RPL36AL, PGK1, RPL21, MGST1, HIF1A, RPL41, LDHA, SH3BP5, NME2, RPS3A, HADHA, MAPK9, DSP, AHCY, UBE2H, PBX1, PRLR, EEF1G,
KYNU, EIF3E, RPL11, NOTCH3, TMSB4X, GRB2, ATP2A2, KRT19, RPL37A, NCOA3, CD24, WNT2B, THBS1, SLC25A6, RPS14, IARS2, PCSK2, FAM120A, CDC27, CMTM6, ECT2, GAPDH, EEIG2, RPS21, RPL37,
ASS1, IQGAP1, COL4A5, BCAS3, RPL5, MYO1E
